Striatum RNA M5 Module (Green) PMID26900923
Mus musculus, Enrichr library HDSigDB Mouse 2021

Study: PMID:26900923
Set type: gene signatures collected for Huntington's disease research
Resource: https://www.hdinhd.org/

Genes (490):
Abhd12, Abhd16a, Abhd8, Abi3, Acads, Acbd6, Acd, Acot8, Adap1, Adipor1, Adrb1, Adrm1, Afg2b, Agap3, Akt1, Akt1s1, Aldh16a1, Aldh2, Alkbh4, Alkbh6, Amn, Angptl6, Ankrd34a, Ap2s1, Aplp1,
Apoe, Arf5, Arfgap1, Arhgap45, Arhgap9, Arhgdia, Arl2, Armc5, Arx, Asb6, Asphd1, Atf5, Atn1, Atp13a2, Atp6v0c, Aup1, B4galnt1, Bbc3, Bckdha, Bloc1s4, Bola1, Borcs6, Brsk1, Btbd17, Btbd2,
C1qa, C1qb, C1qc, C1qtnf4, Cactin, Carmil2, Caskin1, Cavin3, Cbarp, Ccdc124, Ccdc61, Ccdc85b, Ccdc92, Ccnd3, Cd14, Cdc37, Cdh22, Cdk2ap2, Cdkn1c, Cebpb, Cenpb, Chadl, Chchd10, Chmp1a, Chpf,
Chst2, Chst7, Clasrp, Clta, Cnih2, Coa6, Col9a2, Comt, Comtd1, Cotl1, Cox5b, Cox6a1, Cox8a, Crlf2, Crybb1, Ctbp1, Ctsd, Ctu2, Cuta, Cxcl14, Cyba, Dact2, Dact3, Dad1, Daxx,
Dazap1, Dbx2, Dcps, Ddah2, Ddrgk1, Ddx54, Def6, Dexi, Dmac1, Dmrta2, Dmwd, Dohh, Dpagt1, Dpm3, Drap1, Dtx1, Dus3l, Dxo, Egln2, Ehd1, Ehmt2, Eif2b4, Eif4h, Elob, Emc10,
Emc6, Eme2, Emid1, Endog, Enoph1, Epn1, Eva1b, Exosc4, Exosc5, Exosc7, Fam171a2, Fam174a, Fam181b, Fam43b, Fam53a, Fam98c, Fau, Fbll1, Fbxl15, Fbxo2, Fbxo31, Fcer1g, Fdx1, Fdx2, Fem1a,
Fiz1, Fjx1, Fkrp, Foxo6, Frs3, Fscn1, Fsd1, Gadd45b, Gadd45g, Gadd45gip1, Galk1, Galt, Gas2l1, Gga1, Gipc1, Gng13, Gng5, Gpn2, Gpr135, Gpr27, Gpr62, Gps2, Gpx4, Gtf2f1, Gtpbp3,
Gtpbp6, H2aj, H2ax, Hexa, Hexim1, Hgh1, Hic1, Hikeshi, Hmg20b, Hspbp1, Iffo1, Igfbp7, Igsf8, Il17d, Ino80b, Irf2bp1, Irf2bpl, Irf3, Jagn1, Josd2, Jund, Kcnmb4, Keap1, Kifc2, Klc3,
Klk8, Krtcap2, Lemd2, Lrfn3, Lrfn4, Lrp10, Lrp3, Lrrc24, Lrrc4b, Lrrc73, Lsm4, Lxn, Lypla2, Mad2l2, Map2k2, Map3k10, Marchf9, Matk, Matn4, Maz, Mcrip2, Med16, Med25, Metrn, Mier2,
Mif, Moap1, Mon1a, Mospd3, Mpc1, Mpst, Mrm2, Mrpl14, Mrpl34, Mrpl38, Mrpl4, Mrpl43, Mrpl57, Mrps12, Msx1, Mta1, Mtln, Mydgf, Myg1, Mypop, Naa80, Nabp2, Nagpa, Nckap5l, Ndufaf8,
Ndufb2, Ndufs7, Nfkbib, Nfkbil1, Nkx2-1, Nkx6-2, Nlgn2, Nop53, Nosip, Npepl1, Nptxr, Nr1h2, Nr2f6, Nrtn, Nrxn2, Ntn3, Nudc, Numbl, Nyap1, Ogfr, Olig1, Orai1, Osgep, Ost4, Oxld1,
Pak4, Palm, Pard6a, Paxx, Pcbp1, Pcbp4, Pcsk1n, Pdcd2l, Pdgfa, Pef1, Pex14, Pex6, Pfn1, Pgls, Pgp, Pgs1, Pheta1, Pick1, Pik3r2, Pink1, Pitpnm1, Pla2g15, Plpp7, Plppr3, Pnkp,
Pold1, Pold2, Polr2c, Polr2f, Polr3d, Polr3h, Pomc, Pomgnt2, Pop7, Ppan, Ppdpf, Ppp1r14a, Ppp1r35, Prr7, Prrt1, Psmd3, Psmg1, Ptger1, Ptma, Ptov1, Ptp4a3, Puf60, Pura, Pusl1, Pxn,
Pycr2, R3hdm4, Rab1b, Rab5c, Rab8a, Rabac1, Rbfa, Rbm42, Rell2, Rex1bd, Rhob, Rnf126, Rnf208, Rnf215, Rnpepl1, Romo1, Rpl10a, Rpl12, Rpl19, Rpl35rt, Rpl36, Rpl7a, Rplp1rt, Rplp2-ps1, Rpp25,
Rprml, Rps10, Rps16, Rps19bp1, Rps2, Rps29, Rpusd3, Rrp36, Rrs1, Rtkn, Rtn2, Ruvbl2, Sac3d1, Sars2, Scaf1, Scamp3, Scamp4, Scand1, Scarf2, Sec61b, Selenom, Selplg, Sema3f, Sf3a2, Sf3b5,
Sgsm3, Sgta, Sh3glb2, Shisa8, Sirt6, Slc18a3, Slc25a10, Slc25a29, Slc2a8, Slc32a1, Slc35a2, Slc61a1, Snorc, Snrpa, Snrpc, Snrpf, Snta1, Snx15, Snx20, Sod3, Sp9, Spacdr, Sphk2, Sst, Stk11,
Stk16, Stk25, Stub1, Sumo2, Sys1, Syt3, Taldo1, Tbc1d10b, Tbcc, Tbrg4, Tcf3, Tesk1, Tex264, Tfe3, Tfpt, Tgfb1, Thap7, Thop1, Timm13, Timm23, Tle5, Tmbim6, Tmcc2, Tmem115, Tmem119,
Tmem121, Tmem134, Tmem150b, Tmem151a, Tmem158, Tmem160, Tmem161a, Tmem179, Tmem223, Tmem234, Tmem240, Tmem37, Tnk2, Tomm40, Tpgs1, Tpt1, Trabd, Trappc6a, Trem2, Trim41, Trim47, Trim8, Trir, Trmt112, Trpt1,
Tsen54, Tspo, Tssc4, Tssk6, Ttc32, Ttc9b, Tyrobp, Tysnd1, Ube2j2, Ubxn1, Ubxn6, Ufsp1, Unc50, Unc5a, Unc93b1, Uqcrq, Urgcp, Usf2, Vasp, Vegfb, Vkorc1, Vps51, Vps72, Vstm2b, Vstm2l,
Wbp1, Wbp2, Wdr18, Xrcc1, Ydjc, Yeats4, Yif1b, Yipf3, Ypel3, Zbtb45, Zc3h10, Zdhhc1, Zfand3, Zfyve21, Znrd2
